Organism: Homo sapiens
Source: Harmonizome dataset Tahoe Therapeutics Tahoe 100M Perturbation Atlas
Set type: drug perturbation
Association: gene-drug perturbation associations by differential expression of gene following drug perturbation
Measurement: gene expression by RNA-seq

Increased expression (100):
TPT1 HSPA5 PTMA ONECUT3 LMO7 HSP90B1 AHNAK AGAP1 ATP1B1 KCNK1 HNRNPH1 HNRNPU HNRNPA2B1 CTBP2 KRT18 RRBP1 TRIO PRSS3 SMYD3 FOXO1 PLEC FERMT1 AFDN BZW1 OGA
RNF43 EIF3A ARFGEF2 ABHD17C ST3GAL1 GTF2IRD1 LUC7L3 KLF5 DDX5 KDM3A ASAP2 HDAC2 IER3 CDC42BPA CD44 S100A6 TBC1D22A RBM25 XPO1 EIF4G3 GAK TCF25 TAF1D ZFC3H1 LAMB3
IGF2R ZFAND3 SENP5 DCBLD2 NPM1 PPP6R3 MARCHF6 TC2N GFPT1 HNRNPAB DLG1 OSBPL10 RNF145 LMNA LARGE1 PAN3 VWA8 DUSP16 TBC1D14 ALCAM EIF5B MCTP2 SAFB2 PNISR HNRNPD
RBM39 TANC1 SEC61A1 UBR4 H1-0 TRPM7 HECTD1 TGFBR2 PA2G4 VPS53 CALM2 KPNB1 RERE BTAF1 TRAPPC9 RREB1 APP LRP8 ABCC3 H1-4 SIPA1L2 AXIN2 TNRC18 EHBP1 UBE3C

Decreased expression (100):
- GAPDH (glyceraldehyde-3-phosphate dehydrogenase)
- MUC6 (mucin 6, oligomeric mucus/gel-forming (gene/pseudogene))
- VCL (vinculin)
- PHLDA1 (pleckstrin homology like domain family A member 1)
- MUC5AC (mucin 5AC, oligomeric mucus/gel-forming)
- GPRC5A (G protein-coupled receptor class C group 5 member A)
- LDHA (lactate dehydrogenase A)
- FTH1 (ferritin heavy chain 1)
- EZR (ezrin)
- VEGFA (vascular endothelial growth factor A)
- MYO1E (myosin IE)
- PDLIM5 (PDZ and LIM domain 5)
- RPS6 (ribosomal protein S6)
- PABPC1 (poly(A) binding protein cytoplasmic 1)
- PKM (pyruvate kinase M1/2)
- LOC112694756 (uncharaterized LOC112694756)
- MBNL1 (muscleblind like splicing regulator 1)
- HSP90AB1 (heat shock protein 90 alpha family class B member 1)
- HSP90AA1 (heat shock protein 90 alpha family class A member 1)
- NDRG1 (N-myc downstream regulated 1)
- FOS (Fos proto-oncogene, AP-1 transcription factor subunit)
- TRIM2 (tripartite motif containing 2)
- PIGR (polymeric immunoglobulin receptor)
- TXNIP (thioredoxin interacting protein)
- ZSWIM6 (zinc finger SWIM-type containing 6)
- MUC17 (mucin 17, cell surface associated)
- CCSER1 (coiled-coil serine rich protein 1)
- LOC102724023 (glutamine amidotransferase class 1 domain containing 3B)
- FAT1 (FAT atypical cadherin 1)
- POTEF (POTE ankyrin domain family member F)
- PCBP2 (poly(rC) binding protein 2)
- EGR1 (early growth response 1)
- MUC5B (mucin 5B, oligomeric mucus/gel-forming)
- FOSB (FosB proto-oncogene, AP-1 transcription factor subunit)
- PTPRB (protein tyrosine phosphatase receptor type B)
- EEF2 (eukaryotic translation elongation factor 2)
- PDIA3 (protein disulfide isomerase family A member 3)
- PALLD (palladin, cytoskeletal associated protein)
- EIF1 (eukaryotic translation initiation factor 1)
- CLDN4 (claudin 4)
- VMP1 (vacuole membrane protein 1)
- FOSL1 (FOS like 1, AP-1 transcription factor subunit)
- EXT1 (exostosin glycosyltransferase 1)
- SLC38A2 (solute carrier family 38 member 2)
- FTL (ferritin light chain)
- SLC2A1 (solute carrier family 2 member 1)
- LGALS3 (galectin 3)
- TNFRSF21 (TNF receptor superfamily member 21)
- GBE1 (1,4-alpha-glucan branching enzyme 1)
- SLC20A2 (solute carrier family 20 member 2)
- APLP2 (amyloid beta precursor like protein 2)
- NCEH1 (neutral cholesterol ester hydrolase 1)
- RPL3 (ribosomal protein L3)
- P4HA1 (prolyl 4-hydroxylase subunit alpha 1)
- PDE4D (phosphodiesterase 4D)
- EMP1 (epithelial membrane protein 1)
- MARCHF3 (membrane associated ring-CH-type finger 3)
- ABHD2 (abhydrolase domain containing 2, acylglycerol lipase)
- ARF4 (ARF GTPase 4)
- MUC13 (mucin 13, cell surface associated)
- ANXA1 (annexin A1)
- CALB1 (calbindin 1)
- INTS6 (integrator complex subunit 6)
- RPS19 (ribosomal protein S19)
- FHIP1A (FHF complex subunit HOOK interacting protein 1A)
- AREG (amphiregulin)
- HMGCS1 (3-hydroxy-3-methylglutaryl-CoA synthase 1)
- TUFT1 (tuftelin 1)
- SLCO1B3-SLCO1B7 (SLCO1B3-SLCO1B7 readthrough)
- RBPJ (recombination signal binding protein for immunoglobulin kappa J region)
- MXD1 (MAX dimerization protein 1)
- NDFIP2 (Nedd4 family interacting protein 2)
- RPS8 (ribosomal protein S8)
- DSPP (dentin sialophosphoprotein)
- RPS12 (ribosomal protein S12)
- RPLP0 (ribosomal protein lateral stalk subunit P0)
- DSTN (destrin, actin depolymerizing factor)
- ITGB1 (integrin subunit beta 1)
- EEF1G (eukaryotic translation elongation factor 1 gamma)
- FHL2 (four and a half LIM domains 2)
- FBXO11 (F-box protein 11)
- LRBA (LPS responsive beige-like anchor protein)
- GDF15 (growth differentiation factor 15)
- PTBP3 (polypyrimidine tract binding protein 3)
- MRPS6 (mitochondrial ribosomal protein S6)
- P4HB (prolyl 4-hydroxylase subunit beta)
- RPS23 (ribosomal protein S23)
- ZFP36L1 (ZFP36 like 1 zinc finger CCCH-type)
- PFN1 (profilin 1)
- GLS2 (glutaminase 2)
- EGLN3 (egl-9 family hypoxia inducible factor 3)
- CYP2S1 (cytochrome P450 family 2 subfamily S member 1)
- ZBTB20 (zinc finger and BTB domain containing 20)
- ENO1 (enolase 1)
- ERO1A (endoplasmic reticulum oxidoreductase 1 alpha)
- AKAP9 (A-kinase anchoring protein 9)
- RPL19 (ribosomal protein L19)
- RACK1 (receptor for activated C kinase 1)
- MAML2 (mastermind like transcriptional coactivator 2)
- ATP1A4 (ATPase Na+/K+ transporting subunit alpha 4)

Gene set: S-Adenosyl-L-methionine (disulfate tosylate)_LS 180
S-Adenosyl-L-methionine (disulfate tosylate) perturbation in LS 180 cell line (Tahoe Therapeutics)
